# CPC006 NCIH2073 6H-BRD-K04853698-10.0

Organism: Homo sapiens
Source: Enrichr library LINCS L1000 Chem Pert
Set type: genes differentially expressed after treatment with a drug or compound
Resource: https://clue.io/

Up-regulated or higher (207):
BAIAP2, ATP2B1, SIRT3, SH3BP5, SYK, BCL10, BAHCC1, ABCA5, LHCGR, BICD2, HNF4G, EPB41L2, CCR9, ATP2A3, KIRREL1, CARMIL1, ASPA, EDDM3A, DTNA, ATXN10, IL15, PLCE1, ARHGAP35, NALF1, XPNPEP2,
CEBPD, SMNDC1, HGD, ARSD, KIF5C, RAC2, ITM2B, NUDT7, PPIL2, CXCR3, TANC2, ADAMTS7, EN1, TALDO1, CLDN7, NTHL1, PHKB, EGF, TRIM13, KCNJ3, PTMA, AGO2, EHD1, PPP2R5B, DIPK2B,
LMCD1, CA4, TAF1A, CD244, DPM2, KCNK1, CA14, CEP72, DLEC1, METTL16, ART1, SLC30A3, PRKAG2, LOXL3, PATJ, FCHSD2, CD44, E2F3, C11orf71, ICOS, ESR1, DENND5B, NR0B2, ADAM11, NPM1,
ARHGAP19, NR0B1, GPR107, RTN3, ARL6IP4, EHD2, ABCA6, BCR, NOX4, LAP3, XBP1, COL1A1, AURKA, CDC40, CUL9, KNL1, CBX3, NR4A2, DCAF11, MVB12B, JPT2, ARHGAP28, HAVCR1, ARHGAP22, CDC20,
ATF1, ARTN, FAM153A, ANKRD17, OR2B2, ARHGEF3, ACO2, SERPINA6, CALU, ATXN2L, HDC, HYMAI, PAX8, KCND3, TAF4, ATP1A1, EIF4E, GLO1, RARB, INHBE, ZNF768, CLN5, CACNG4, HEMK1, PPP1CA,
NOS3, NPTN, KCNJ12, LEPR, ATP5F1D, CFH, CACNG5, ZC3H7B, AKR1B1, ASMT, FDFT1, GPATCH1, ADAM28, SFI1, ARHGAP33, PPFIBP2, EMC7, HNRNPAB, FZD3, PPP2R5C, CCND1, HNRNPH3, OGFRL1, CETN1, SFN,
BCKDK, UBQLN2, CPD, APOOL, ATP2C1, HSD17B11, RNGTT, TMCO1, ALX3, EPS15, ANK2, CCDC59, FAM149B1, XK, HNF4A, PAGR1, TNFRSF11B, ATG10, B4GALT4, NOTCH1, ADCY2, PIGH, EPB41L3, ALDH18A1, GTF2H2B,
UBE2C, CYP51A1, CCKAR, KIF18B, ACAA2, DKK3, PPIA, CYTH1, HDAC6, CNMD, HTR5A, UTP14A, CD80, CLN8, FFAR2, DHRS7, ABLIM1, ADCYAP1, ATP11A, CRBN, ARID5B, ANXA11, IER3IP1, AQP1, IPO9,
PRPF18, CERS4, RAD50, HOXA1, AP2S1, NPRL3, CCKBR

Down-regulated or lower (63):
KNOP1 ASGR2 PIK3R3 PIGB CENPQ BTN3A1 EML3 CRB1 BCAT2 FAM222B ZNF586 GABBR1 TMEM258 B3GALT1 ST7 ADGRB3 CRY2 BAIAP3 ADCY2 APOC4 ASB1 RAB27A APAF1 CENPC RACK1
GMIP RNMT BRD3OS OXCT1 FLOT1 GNPDA1 ABCG1 RAB5IF FLAD1 DAXX LINC00574 B4GALT7 CASKIN2 TMEM109 CALM3 CDC42EP1 ACO2 GNA11 DKFZP434A062 IGHM CHRNA4 CXCR3 CORO1A ANGPT2 GRID2
STAT5B ADI1 CEBPB BCAP29 ATP6V1D NR1H2 HFE STX4 ARL3 ATF7IP DNAH3 CRYBB1 BAD
